# BE-09-HN23_0.1uM

Organism: Homo sapiens
Source: Harmonizome dataset NIBR DRUG-seq U2OS MoA Box Gene Expression Profiles
Set type: drug perturbation
Association: gene-drug perturbation associations by differential expression of gene following drug perturbation
Measurement: gene expression by RNA-seq

Dose=0.1uM, Sligrl-NH2, F2RL1 agonist targeting F2RL1 (Novartis, 9831050)

Increased expression (1):
- GBP5 (guanylate binding protein 5)

Link: https://pubchem.ncbi.nlm.nih.gov/compound/9831050
